Organism: Homo sapiens
Source: Enrichr library HDSigDB Human 2021
Set type: gene signatures collected for Huntington's disease research
Resource: https://www.hdinhd.org/

Genes (317):
TRAF1, IKBKE, CEBPB, HDAC5, NR4A1, USP2, GABARAP, TSC22D1, SRF, RAF1, SYVN1, WWC1, IER3, HNF4A, VHL, NFKB1, PCNA, SRRM2, ACTB, ATF3, HSPA1L, BBC3, HIF1A, ANXA2, IGFBP6,
CXCL10, USP9Y, TNF, UNC119, ELAVL1, FLNB, LONP1, HSPA5, DNMT3B, SELE, AKT1, ACTA2, TNFRSF1A, ITGAV, RGS2, E2F1, STAT1, FAM219A, ATF2, CAND1, ARRB2, RPS3, CALM2, MSN, IMMT,
LEO1, INPPL1, VASP, USP53, CTSB, ZWINT, SMAD7, HMOX1, SGK1, WNK1, HSPA1A, TSG101, C1QBP, BCAR1, VCL, BARD1, YWHAZ, CLEC3B, FEZ2, CRK, FAU, NEDD8, CDKN1A, FLNC, MAPK1,
NFKBIA, SRC, MYBPC2, FN1, VCAM1, RAI1, EGFR, TERF1, MAP3K7, ITGA4, PNO1, TCP1, MAPK3, RPL18, KAT5, USF1, EGR1, MCAM, PRKCI, HSPA8, EIF1B, WARS1, MDM2, CKAP4, PLAT,
TRAF6, IKBKG, SIRT7, NFE2L2, BCL2L1, ITGB1, GTPBP2, LNX1, PAQR3, SMAD4, SIRT1, SERPINE1, HADHB, PRKDC, PCLAF, UBB, CDK2, TTC12, ASNS, CLU, FADS3, TFAP2A, DAAM1, RELA, TNFRSF10B,
HSP90AB3P, MAPK10, YY1, NCF1, AFDN, CACNA1A, PPP1R15A, ZNF212, TIAL1, JUN, ZYX, HSP90AB1, NOS2, VIM, ALDOA, EEF1G, RHOC, TGIF1, NECTIN4, SPTAN1, GOPC, STMN4, PEX14, CAV1, LRRK2,
RPS2, CLIC1, TNFRSF10A, MRPL58, RHOA, DCTN2, PIK3R1, PAFAH1B1, NFKB2, ACHE, HDAC6, GRB2, ALDH1L2, TGFBR1, TP53, TNFRSF10C, DUSP1, PMM1, GART, POLR2F, BAG3, MAT2A, DYNC1H1, AKR1B10, USP9X,
PDE6D, STBD1, LRP1, RBBP8, POT1, MMP9, SH2D3C, PARP1, PHOX2A, JUND, ADM, COPS5, IRF3, TRAF2, IKBKB, PRPF40A, ARHGDIA, RHOQ, ATF7IP, MAP3K1, SQSTM1, AKR1B15, PRKCA, RAI14, AGO2,
SUMO2, GTF2I, CUL3, KRT8, CD74, UBC, BCL2, DDIT3, KPNA2, RPLP1, EZH2, ACOT1, MAPK8, HSPA9, UBQLN4, PRKN, RHBDF2, HSPA1B, ENO1, LGALS8, MIB2, CALM3, GP1BA, STAT5A, CARHSP1,
F2, IL7R, EIF4EBP1, BAG6, CHUK, GRHL2, POLA2, CSRP1, AMBP, ISG15, TBK1, GADD45A, TUBB2B, H2AX, CREB1, SKP2, YWHAG, MAP3K3, PXN, VCP, PLCD3, SMARCB1, MVP, ITGB5, TNFRSF10D,
MYADM, PTN, TSC1, APP, HID1, EZR, BIRC2, SYN1, NECTIN2, OLA1, A2M, SCG2, YWHAE, PINX1, COP1, SLC7A11, MLH1, UBD, PRKCZ, COPS6, GSTP1, PSMA3, RAD21, IGFBP7, ONECUT1,
SPACDR, MAPK14, MAP1LC3B2, FYN, ATF6, LATS1, EEF1D, FOS, HDAC1, NCF1B, RHOV, GAPDH, PIN1, PLIN2, NCF1C, ACOT2, G3BP1, RND1, ASCC2, ESR1, RACK1, PLAU, CCN1, MAP1LC3B, APOA1,
SPRY2, ANXA2P2, SMURF2, TNFRSF12A, ARHGEF2, YWHAQ, CUL1, ACTN1, CSTB, PLCG1, SREBF2, TAGLN2, SAT1, TUBB2A, GJA1, RPS6, PAN2

Gene set: Genes Up-Regulated In Neuro2a Htt25Q-ni Vs Htt72Q-ni Vs Htt72Q-i: Transcriptional Signature 3 PMID28743452
Study: PMID:28743452
